# PINK1 KO MOUSE GSE60413 SAMPLE 2265

Organism: Mus musculus
Source: KEA3, kinase perturbations GEO library
Content: genes that change after a single kinase is perturbed (GEO study)

Genes (333):
Cbln4, D5Buc30e, Baiap3, Nr4a1, Bag2, Tiparp, Camk2d, Gcm1, Shd, P4ha2, Khdrbs2, Hap1, Hes6, Unc5d, Ptgs2, Slc18a2, Emx2, 3632454L22Rik, Fut9, Mgat4c, Insyn2b, Gm3893, Cep290, Prkar2a, Sult2a2,
Stbd1, Grin3a, Ccdc160, Steap2, Polr1g, Stac, Tafa2, Adgra1, Tceal7, Pcdh19, D930017J03Rik, Colec12, Rorb, Aars1, Leng1, Smox, Vinac1, A930006K02Rik, Kcnc2, Trim13, Gm15085, Folh1, Cnih3, C76669, Efcab12,
Gm21953, Lrig2, Podxl2, Grp, Xlr3b, 3110001I22RIK, 4931406H21Rik, Exoc3l4, Fosb, Neurod1, Dlk1, Gpr149, Ldoc1, Cox7a1, Tfb1m, Dlx6, Elavl4, Hbb-b2, Kin, Dleu7, Phgdh, Camk2n2, Ppp1r3g, Bcl6, Pm20d1,
Avp, Ablim3, Cpa3, Itgam, Npy2r, Samd14, Crh, H2-T13, AI844685, Coro2a, Igfbp3, LOC100047957, Selenon, Arc, Gjb6, Anxa4, Zfp458, Nectin2, Hspa1b, Pink1, Vwc2l, C77626, Rnd3, Nrip3, Ptprr,
Egr2, Calcr, AW551984, Mpzl2, Nbl1, Klf15, Sycp3, Tent5a, Dnajb1, Tmem232, Sstr1, Mgp, Rlbp1, Mrap2, Aldh1a2, Baz1a, Fam20a, Prdm8, Gm13112, Fam81a, Sphkap, Clta, Ccl27b, Fam90a1b, Slc25a18,
Unc119, Klf4, Itih3, AU019157, Gm12371, 2610035F20Rik, P2rx2, Tmem255a, Cyp3a41b, Nfkbia, Sox8, Arhgef39, Shc4, Epgn, Six3os1, Fzd1, 2900052N01Rik, 6030422H21Rik, Lcn2, Tac2, Dusp4, 9330109K16Rik, Elfn1, 2310047K21Rik, Slc14a1,
Lrg1, Iqank1, Phlda1, Heph, Zfp658, Aldob, Mars2, Mei4, Gabre, Cdkn1a, Dlx1, Pnoc, Klf2, Aym1, Cckar, Nr2f2, Sox1, 4933431I19Rik, Rin2, Slc38a5, Sap30, LOC552906, 4930481B07Rik, Dusp14, Nop58,
Mrc1, Gdf10, A430081F14RIK, Pura, Tubb2a-ps2, Vash2, Hba-a2, Calb2, Pvalb, Gal, Gm6756, S100a9, Ccnb2, Zfp418, Cntnap4, Gbx1, Mfsd2b, Cebpb, Klf10, Zfp626, Sertm1, Pdk4, Armh4, Spp1, Ifi47,
Mcf2, Cabp7, 2900022M07Rik, Etnppl, Cda, Ankrd34b, C78516, Tmt1a2, Tafa1, Med9os, Fosl2, Tshz2, Pkib, Napepld, Cd83, D5Ertd798e, Vamp1, Resp18, Pde4d, Zfp652, Catspere2, Cdh1, Sgk1, 1700012B09Rik, Tpm2,
Pcdh8, Zfp62, Igsf1, Serpine1, Zmym1, Irs4, Nnat, Bag3, Smim45, H2-T11-ps, Mug1, Ccdc117, Gm13629, Pafah1b3, Lmo1, Asb12, Ino80dos, Tent5c, Aard, Cep83os, Tnnt3, Wdr6, Morn3, AU023762, 6720407P12Rik,
Ier3, Nts, Bhlhe22, Slc26a11, Alas2, Slc17a6, 1700010D01Rik, Sytl4, Olfml3, Ccdc59, Ddit4, Junb, Gem, Hbb-b1, Apoc1, B230209E15Rik, Tunar, Kcnj2, Fabp7, Plcxd3, Cebpd, Gbx2, Mab21l1, Filip1l, Rhoc,
Gpx3, Frem1, 4732440D04Rik, Pmaip1, Slc22a4, Tmem252, Haus8, D10Ertd755e, Tnfrsf25, Adcy8, Pop4, GM19586, Agt, Swt1, Dlx1as, Nefh, Vat1l, Nrip2, Zcchc13, C330006P03Rik, Trak2, Coxfa4l3, Plod2, Lancl3, B830007D08Rik,
Npas1, Tyw2, Pcdh20, Hspa1a, Crhbp, Trhr, Crim1, Adcyap1, Ch25h, Slc24a3, Snhg14, Casp12, Rnf182, Lhx8, Tyms, Acer2, Zfp189, Trpc5, Gpr101, Prl7a2, Ppp1r3d, Rbm3, Gabra5, A130014A01Rik, Apold1,
Tekt5, Naa16, Mtfp1, Gabrg1, Cartpt, Plcxd2, Crip3, GM19512
